FAM3C
Homo sapiens, Harmonizome dataset LINCS L1000 CMAP CRISPR Knockout Consensus Signatures

family with sequence similarity 3, member C. This gene is a member of the family with sequence similarity 3 (FAM3) family and encodes a secreted protein with a GG domain. A change in expression of this protein has been noted in pancreatic cancer-derived cells. [provided by RefSeq, Mar 2010] (NCBI Entrez Gene Database, 10447)

Link: https://ncbi.nlm.nih.gov/gene/10447
Set type: gene perturbation
Association: gene-gene associations by differential expression of gene A following perturbation of gene B
Measurement: gene expression by L1000 assay

Increased expression (249):
HSPA1A, SERPINB2, IFI27, MMP1, LGALS3BP, SERPINA5, FAIM, SLPI, DHRS2, ADGRG2, CCN2, SSBP2, CMAHP, RGCC, KRT19, PPP1R15A, PLK2, PITX3, UCHL1, CHP1, LCP1, KLK5, PRKAR2B, ARID4A, LTF,
MCOLN1, LIMA1, NEAT1, S100A9, INPP4B, MVP, THBS2, ATF3, ELL2, TNFSF10, NELL2, HP, LYPD1, CXCL8, ADAMTS1, RFTN1, FGG, SLC18A1, ARHGEF3, TPM4, DAAM1, TMEM230, NSG1, KRT23, TPPP3,
BCL6, ZYX, ZIC1, KRT14, SERPINA3, S100A8, OLFML2A, WT1, CYP4B1, TSPAN13, COL9A3, BEX4, MCAM, POLR2D, ARHGDIB, COXFA4L2, ABLIM1, MYO5A, NFKBIA, G6PD, AUTS2, PLCB1, GADD45A, CLGN, UBE2L6,
MKNK1, ASS1, SNTB1, CCNA2, ACTN4, NEU1, EMX2, PDZD2, CXCL1, C3, LIMK2, HSPA6, IL13RA2, SLC2A1, MYH9, CDKN1A, HOMER3, GAS7, KLF6, THBD, MAB21L1, C5AR1, TMEM45A, CLEC2D, MMP9,
RORA, GOLT1B, CSTA, SERPINB8, HMGA1, IGLL1, BCAT1, MSMB, PODXL, CTTN, FRS2, MAGEA3, MAGEA12, MECOM, APMAP, BEX1, RANBP9, DMAC2L, IL1B, TAX1BP3, ESR1, GAB2, CD55, MS4A4A, SLC39A8,
GAL, TARBP1, SNAPC1, PLTP, CARMIL1, SLC1A3, APOA1, ARHGAP29, SCGB2A1, ACSL1, AEBP1, GNA13, SMAD3, SNHG14, PMAIP1, IFI44, CHST11, PLEKHS1, CITED2, DNAJB2, JUNB, CNPY3, MIR22HG, SYNE3, GDPD5,
ZNF165, NRBF2, SHC1, NCF4, TMEM135, ATP6V1C1, APOB, MCM2, PLVAP, HK2, MAGEA11, SPTAN1, ADAM10, MFAP5, RRAD, DNAJB1, MARK3, F3, SERPINF1, DUSP1, TCTA, ME1, CFB, TANK, PCDH17,
ETHE1, DIPK1A, FRMD4B, FOSL2, PTBP3, CLMN, FCGR2A, AKAP8L, PKP2, TENM4, FLRT3, MGAM, ENPP2, PIK3CD, RET, MED21, NDST1, RASGRP1, HOMER2, PALMD, LAPTM4B, MMP10, GFOD1, VLDLR, CDK7,
SLC48A1, SCARB2, KRT15, ZNF43, JARID2, CD59, KPNA4, RARA, NAPG, LYST, GCH1, CD163, NCF2, SOBP, PLP2, SMYD2, UBASH3A, TWIST1, TREM1, CLEC2B, PEG10, CCDC181, BAALC, SNRPB2, RGS16,
HACD2, RIPK2, CDH5, AZGP1, TP53I3, NBN, EGR2, FABP4, MID1IP1, CASP3, LYRM2, TFAP2C, AIM2, HIPK3, ITCH, NREP, PLAUR, SERPINB7, CHIC2, IL2RA, HSP90AA1, TXN, EAF2, CIDEC

Decreased expression (250):
TNNT1 WFDC1 ZBTB18 FOXF1 CEACAM5 GALNT11 CCNB1 HMG20B SRGN DES ACTC1 LEFTY1 PTPRD TFF3 AOC1 SRC PDLIM3 CPS1 MYCL SLCO1B3 SATB2 SLC25A15 PON2 CASP2 ENO3
FSTL1 ADGRG6 PLN LDB3 NTS MYBPC1 COL5A2 NOTCH2 ATP2A2 PCP4 SCD5 SLC37A4 CEACAM7 MYH11 TCIM AGPAT5 BHMT FHL1 PAPSS2 ZNF395 ARMCX2 TPM2 CXCL14 MACROD1 NAV2
AKR7A2 CSGALNACT1 HLA-DMB FOXF2 CIAPIN1 DMD PUDP GSTM3 NFATC3 PHTF2 HEY1 OLFM1 HEPH GOLM1 TFPI ACP3 UBE2E3 SERPINE2 SLC27A3 MS4A1 CCND2 VCAM1 CYCS MXI1 NEBL
TXNIP AKAP7 PTGIS USH1C FST FAM13A ACTA1 COXFA4 PLOD2 ID2 LANCL1 P3H2 CKM CHKB ACOT9 TMEM131 PDGFD SFN CDCA4 TTN RTN2 LMOD1 LBR ALDH1A2 MTHFD1
PPIH COL3A1 BMP6 DMBT1 CYP1A2 CEP57 NNMT NPRL2 GPA33 VDAC3 CYC1 COQ8A GLB1L2 PLA1A MFHAS1 SGCD TIAM1 EIF2AK2 HADHA PERP CX3CR1 PPP1R3C ANKMY2 TXNDC9 MYL2
INSIG1 SEMA6A FKBP14 SPINK4 TARDBP EEF1A2 GALNT12 GPM6A BMP5 SERPINB9 SERPINA1 SALL1 SORD IGF1 PDGFRA COL5A1 C8orf33 FBP1 TBL1X GAD1 BRCA1 EIF5A SPINT2 OLFM4 GJA1
HS2ST1 PCCA IDO1 COLEC12 LGR5 UBE3C IMPA2 TIMM22 LYZ SARAF MYL1 MBOAT7 FUCA1 MCM6 GNG11 RBM8A NPTX1 BTF3P11 CD302 SIM2 ATP1A2 HOXB5 DLX2 GOT2 LIG1
PTPRN2 SLC47A1 CNN1 PTCH1 F2RL1 KRT20 ABHD10 NELL1 ITGA8 BMP4 MB PBLD NPR3 TMEM176A STEAP1 PARK7 ECI2 CTSK POGLUT2 PID1 WIF1 PCSK1 SLC6A8 NME4 EPHB2
COL1A2 DIP2C UBB GREM2 AKR7A3 VTCN1 HSPB3 SLC17A1 HLA-DOB NOX1 TTC38 GINS2 C7 NDUFB2 NQO2 SMARCA4 OPHN1 ATP2A3 TRIM29 CDH17 UGT2B15 C4BPA PRDX4 CYFIP1 MTMR1
EI24 HMGCS2 CHEK2 NIPSNAP2 SYNM CRTC3 MDFIC C1QTNF3 ACAA2 SOCS2 PLAT COG2 ACTN2 AMACR CD320 TOM1L1 CBR3 CASQ2 AKT3 PPP3CA GNG4 SLC25A13 FABP1 PYGM RPS5
